Organism: Homo sapiens
Source: Enrichr library LINCS L1000 Chem Pert
Set type: genes differentially expressed after treatment with a drug or compound
Resource: https://clue.io/

Up-regulated or higher (82):
- AAK1 (AP2 associated kinase 1)
- ACAA2 (acetyl-CoA acyltransferase 2)
- ADRA1A (adrenoceptor alpha 1A)
- ADRA2B (adrenoceptor alpha 2B)
- AKAP13 (A-kinase anchoring protein 13)
- ALDOB (aldolase, fructose-bisphosphate B)
- AREG (amphiregulin)
- ARFIP1 (ARF interacting protein 1)
- ARID5B (AT-rich interaction domain 5B)
- ARL6IP4 (ARF like GTPase 6 interacting protein 4)
- ASB4 (ankyrin repeat and SOCS box containing 4)
- ATP2B1 (ATPase plasma membrane Ca2+ transporting 1)
- ATP6V1E1 (ATPase H+ transporting V1 subunit E1)
- ATP8A1 (ATPase phospholipid transporting 8A1)
- B9D2 (B9 domain containing 2)
- BAIAP2 (BAR/IMD domain containing adaptor protein 2)
- BLK (BLK proto-oncogene, Src family tyrosine kinase)
- BTF3P11 (basic transcription factor 3 pseudogene 11)
- C11orf71 (chromosome 11 open reading frame 71)
- CASP1 (caspase 1)
- CCDC144A (coiled-coil domain containing 144A)
- CCDC59 (coiled-coil domain containing 59)
- CCDC7 (coiled-coil domain containing 7)
- CCDC91 (coiled-coil domain containing 91)
- CCHCR1 (coiled-coil alpha-helical rod protein 1)
- CCL18 (C-C motif chemokine ligand 18)
- CDC14A (cell division cycle 14A)
- CDC23 (cell division cycle 23)
- CENPN (centromere protein N)
- CHCHD7 (coiled-coil-helix-coiled-coil-helix domain containing 7)
- CLEC16A (C-type lectin domain containing 16A)
- CNOT8 (CCR4-NOT transcription complex subunit 8)
- CREBBP (CREB binding lysine acetyltransferase)
- CSF2RA (colony stimulating factor 2 receptor subunit alpha)
- CYTH1 (cytohesin 1)
- DBP (D-box binding PAR bZIP transcription factor)
- DNAJC6 (DnaJ heat shock protein family (Hsp40) member C6)
- DNASE2 (deoxyribonuclease 2, lysosomal)
- DPH2 (diphthamide biosynthesis 2)
- DYRK1B (dual specificity tyrosine phosphorylation regulated kinase 1B)
- FLNA (filamin A)
- FLT1 (fms related receptor tyrosine kinase 1)
- FOSL1 (FOS like 1, AP-1 transcription factor subunit)
- FRZB (frizzled related protein)
- GCLC (glutamate-cysteine ligase catalytic subunit)
- HNRNPA3 (heterogeneous nuclear ribonucleoprotein A3)
- HTT (huntingtin)
- IFNGR1 (interferon gamma receptor 1)
- IFT81 (intraflagellar transport 81)
- IL16 (interleukin 16)
- JUN (Jun proto-oncogene, AP-1 transcription factor subunit)
- KLHL22 (kelch like family member 22)
- LAP3 (leucine aminopeptidase 3)
- LILRB3 (leukocyte immunoglobulin like receptor B3)
- MAP2K2 (mitogen-activated protein kinase kinase 2)
- MAP3K7 (mitogen-activated protein kinase kinase kinase 7)
- MTMR1 (myotubularin related protein 1)
- NPRL3 (NPR3 like, GATOR1 complex subunit)
- NRF1 (nuclear respiratory factor 1)
- PATZ1 (POZ/BTB and AT hook containing zinc finger 1)
- PLS1 (plastin 1)
- PPFIBP2 (PPFIB scaffold protein 2)
- PRAMEF11 (PRAME family member 11)
- PRCP (prolylcarboxypeptidase)
- PTGDR (prostaglandin D2 receptor)
- PTPN22 (protein tyrosine phosphatase non-receptor type 22)
- RRN3 (RNA polymerase I transcription factor RRN3)
- ST8SIA3 (ST8 alpha-N-acetyl-neuraminide alpha-2,8-sialyltransferase 3)
- TAF4 (TATA-box binding protein associated factor 4)
- TBC1D1 (TBC1 domain family member 1)
- TCF12 (transcription factor 12)
- TIPARP (TCDD inducible poly(ADP-ribose) polymerase)
- TRIM13 (tripartite motif containing 13)
- WASHC3 (WASH complex subunit 3)
- WNT7A (Wnt family member 7A)
- WSB2 (WD repeat and SOCS box containing 2)
- XRCC4 (X-ray repair cross complementing 4)
- YIPF1 (Yip1 domain family member 1)
- ZNF132 (zinc finger protein 132)
- ZNF821 (zinc finger protein 821)
- ZNF83 (zinc finger protein 83)
- ZNF862 (zinc finger protein 862)

Down-regulated or lower (115):
PLSCR2 DDX27 PODNL1 COMMD8 CDC42EP4 AGL ABCC5 RNASEH2A CD81 KIF14 POP5 FAM149B1 EP300 RAD9A GPRASP3 EPHA3 SNAPC3 GOLGA2 AGPAT3 POLR3F DDX60 CACNA1I CAT PLSCR4 GTF2E2
PXN ZSCAN12 PODXL TMA16 IARS2 AGPAT4 F7 PON1 SLC38A7 CD59 AKR1A1 XBP1 SLC38A6 SH3BP5 EPB41L1 RFX1 SPPL2B ZNHIT2 PLXDC1 CDK1 FDFT1 ABCA5 FERMT2 COG7 ARHGEF7
SLC17A2 PUM2 CAPZB EED CARMIL1 CCZ1 NPR2 CPNE6 ATP2C1 SRPK3 OPLAH CLN3 PLEKHH3 AQP7 JAG1 SNHG20 TGFBR2 SLC29A1 ASS1 GAPDH GJA5 CDKN2D LINC00574 ULK2 CHP2
CREBL2 SRC ENPP1 SRGN SLC30A10 ANKRD12 ABCA6 NMT1 APMAP SQLE CD164 COX7A2 ARF6 AKT1 CDC14B ESRRA TMEM230 API5 ALDH7A1 PEA15 C6orf62 PRR5 BGN CMAS SMC1A
RPL31 ALDOB DOCK6 SPINK2 COL4A3 PROS1 BEX4 ANKRA2 HLA-DRA RAC2 NSUN5P1 SLC22A5 FGA CCNF PPP2R5D

Set: CPC018 A549 24H-diflorasone diacetate-10.0
